Organism: Mus musculus
Source: Enrichr library RNAseq Automatic GEO Signatures Mouse
Set type: genes differentially expressed between conditions of a GEO RNA-seq study

Up-regulated or higher (250):
Ighv1-73, Phldb1, Micu2, Ddx3y, Smoc1, Wdfy1, Gm7291, Cryl1, Cabyr, Hoxb7, Olfm1, Ighv5-12, Kif2a, Tmtc3, Gm9923, Cd9, Mfsd12, Uty, Cd24a, Igkv8-16, Tcf7l1, Sytl1, Marchf9, Gm4017, Dock7,
Ighv1-25, Fech, Myzap, Ighv7-1, Ighj4, Sla2, Bspry, Acvr2b, Gm44487, Itm2a, Cd36, Ighv1-67, Ighv1-84, Cd93, Slc66a3, Lsr, Tmem38b, Lurap1, Abhd17c, Tnfrsf19, Gpi-ps, Ehbp1l1, Slc6a13, Irf6, Ptov1,
Hnrnpll, Bglap3, Podnl1, Ighm, Zfp667, Lamb2, Efna4, Slc28a2b, Ces2c, Pts, Cldn12, Pde6g, Lck, Tmem121, RP23-284K1.5, Nxpe2, Zfp536, Epn2, Serp2, Ighv2-9, Rhbdl3, Rbm45, Ighv1-33, Gm5909, Arl11,
Adnp2, Stag3, Zfp773, Igkv6-32, Nnt, Efna2, Ccl27a, Igkv1-133, Lmcd1, Ccnb1ip1, Dnaja4, Acbd4, Dzip1, Dsel, Ighv1-23, Carhsp1, Ighv1-34, Lysmd3, Ighv11-1, Ehd2, Hpse, Gm16425, Etv5, Gm5620, Igkv4-61,
Selenbp1, Zc3h12c, Ighv7-3, Gpm6b, Ckap4, Etnk2, Ighv8-11, Plscr3, Agrn, Ighv1-14, Tmem205, Igkv1-88, Lipc, Fyn, Iftap, Ighv6-6, Ighv2-6, Spock2, Gm4353, Ppm1e, Rhpn2, Fhit, Orm2, Slc22a21, Myb,
Cox6b2, Tmem87a, Ighv2-3, Ahcyl, Ighv5-1, Ighv9-3, Akap17b, Padi3, Gdpd5, Ighv2-6-8, Serpine2, Rem2, Ighj2, Nxpe4, Psma8, Igkv8-30, Ighv14-1, Nedd4, Igkv4-53, RP24-229E19.1, Ccdc28b, Gm5828, Vangl2, Eps8l2, Miga1,
Wwc2, Ighv1-4, Ighv1-21, Art5, Akt2-ps, Afp, Fam234b, Slamf9, Slc22a17, Trpm2, Gm3375, Gm5869, Igkv4-59, Kras, Mcoln3, Sh3d19, Ighv3-4, Igkv1-110, Eif2s3y, Ahr, Hdgfl3, Pla2g4a, Lrrn4, Ikzf4, Dlgap3,
Ighv5-15, Ntng2, Zfp955b, As3mt, Renbp, Sdc1, Gm7224, Gm2539, Cemip2, Tns1, Ak3, Gm26920, Gm11425, Trp53, Gm6548, Igkv8-27, Endou, 1700028K03Rik, Igkv8-28, Ighv1-37, Lclat1, Gm19587, Bco2, Gm13456, Vill,
F8, Bcar1, Ighv1-62, Ighv1-43, Ighj3, Unc5cl, Gm8146, Ccdc40, Ighv4-2, Phc1, St3gal6, Gm14150, Kbtbd12, Gm15772, Rnaset2a, Zfta, F9, Bex4, Gsdme, Pcna-ps2, Tle3, Ighv3-8, Ighv3-2, Akr1c13, Ighv9-4,
Nlrx1, Gm17383, Ddah2, Smim10l1, Snta1, Ighv10-1, Acad8, Igkv1-135, Igkv16-104, Anxa2, H2ac1, Igkv9-120, Il5ra, Ighv1-13, Mxra8, Kdm5d, Ighv5-6, Ighv7-2, Tmem150a, S1pr3, Tnfsf9, Ighv1-83, Cbx6, Adora2a, Vmn1r4

Down-regulated or lower (250):
Gbp5, Smap2, Klrb1f, 3110070M22Rik, Gm11942, Naip2, Ugdh, Ighv1-61, Mtrfr, Sat2, Wdsub1, Ighv1-75, Mettl14, Mlst8, Acss2, Gbp6, Gm37240, Kdm6a, Mettl23, Map7, H2bc13, Slc22a5, Irak4, Strada, Erdr1x,
Scn4a, Mgst1, Bacc1, Fastkd1, Klf9, Itgb3, Gm5421, Irak3, Rit1, Zfp317, Tap1, Slc15a2, Tgtp2, Rplp1rt, Ctse, Gm3940, Dexi, Ighg3, Sfxn4, Pbx3, Rhebl1, Rph3al, Ighv1-15, Rab19, Eef2k,
Mcm9, Ighv1-49, Ms4a4c, Shbg, Lcmt2, Gm6039, Tmem254, Sergef, Adarb1, Klhl8, Rnase12, Ighv1-69, Gm7592, Slc38a7, Slfn9, Lime1, Camkk2, Gm16867, Entpd4, Gm11110, Nabp2, Angel1, Alkbh6, Ppp1r3e, Iigp1c,
Tmem243, Zfp526, Tgfbr3, Fgfbp3, Anxa9, Ifi206, Xdh, Trim34a, Camk2d, Rnft2, Pde2a, Rmnd1, Slc25a51, Rflnb, Iigp1, Gnb1l, Gm7582, Ramacl, Pstpip1, Pltp, Ccdc170, Jmjd7, Gm29718, Ms4a4d, Rps4l,
Fam228a, Kif9, Zfp273, Fmr1nb, BC049715, Zfp94, Parm1, Jak2, Ighv1-58, Gm13410, Spg11, Aip, Oas2, Fxyd5, Mgst2, Dusp11, Lmntd1, Lfng, Gvin1, Ppp1r36dn, Irgm2, Cdk19, Cacul1, Zcwpw1, Ighv1-52,
Ddx59, Nlrc5, Gvin2, Trabd2b, Kdm5c, Clip2, Amigo3, Gucy2c, Cdhr2, Rsad2, Gvin-ps4, Ighg2b, Zfp977, Ccdc126, Gimap3, Lgals3bp, Noxred1, Jak3, Ighg2c, Gvin-ps2, Gm8752, H4c17, Irf9, Pnldc1, Gm4742,
Gm4956, Napsa, Glt28d2, Gm7609, Pced1b, Gbp10, Slfn1, Tle1, Etfrf1, Ighv1-81, Pip4p2, Rffl, Phf11, Csprs, Gadd45g, Fhip1a, Gls2, B3gnt7, Ahcy, Serpina3n, Sez6l2, Cd300lf, Zfp82, 1600014C10Rik, H2-Q6,
Trim12c, Faap100, Prg2, Castor1, Hsh2d, H2ac6, Slc10a7, Serpina3i, Bambi, Ighv1-39, Shld1, Nt5e, Rfesd, Snx8, Ighv1-80, H2-T10, Rassf2, Rnf125, Pnpla6, Gm26992, Slc20a2, Xndc1, Dennd4a, Casp4, Gm12185,
Gm2635, Dok2, Gadd45b, A130051J06Rik, Hyou1, Lpcat1, Miso1, Josd2, Kcnb1, Gm2427, Slc25a20, Kynu, Cyfip1, Eif3j1, Zfp78, Gm18190, Stat1, Gm14251, Serpina3f, Gm15433, Ighv5-16, Plod3, Gna15, Prkag2, Chst10,
Pgap2, Zfp1, Vwa5b1, Nup210l, 4930503L19Rik, Sgcb, Tmem260, Ccdc167, Sell, Serpina3g, Foxred2, Gm2619, Map4k1, Stat4, Zfp53, Ighv1-50, Fzd3, Rnf26rt, AC125149.2, Tmc8, BC048403, Zfp235, Abhd4, Stn1, Prnd

Set: Distinct Requirements Chd4 Antibody GSE128321 1
Study: GSE128321
